Organism: Homo sapiens
Source: Harmonizome dataset Carcinogenome Chemical Perturbation Carcinogenicity Signatures
Set type: small molecule perturbation
Association: gene-small molecule perturbation associations by differential expression of gene following small molecule perturbation
Measurement: gene expression by L1000 assay

Increased expression (18):
INPP4B CCL2 MAP7 BACE2 ABCC5 LCN2 GPER1 UBQLN2 MLLT11 SNAP25 MOK HLA-DMA IDE CBR3 ADO FZD7 IKZF1 CRTC3

Decreased expression (19):
ST6GALNAC2, PCNA, NGRN, FASTKD5, CASP3, IARS2, EGF, SCAND1, TLR4, MAP4K4, LDHD, TXNDC9, RNF167, ATP6V1D, CCNB1, HSPB1, SERTAD3, IRF2, MVP

Gene set: CRCGN009_HEPG2_24H:K17
alpha-methyldopa sesquihydrate 2.5 um perturbation at 24 h in HEPG2 (Carcinogenome)
